Set: CRCGN015_HEPG2_48H:H06
Species: Homo sapiens
Database: Harmonizome dataset Carcinogenome Chemical Perturbation Carcinogenicity Signatures
Description: DMBA 11.11 um perturbation at 48 h in HEPG2 (Carcinogenome)
Set type: small molecule perturbation
Association: gene-small molecule perturbation associations by differential expression of gene following small molecule perturbation
Measurement: gene expression by L1000 assay

Increased expression (353):
CDPF1, ABHD4, INPP1, P4HA2, PHLDA3, LRP10, TUBB6, MICALL1, DNAJB2, DDB2, FHL2, RALGDS, PMAIP1, EPS8L2, MKNK2, IL4R, DHRS7, ZMAT3, POLD4, TIGAR, H2BC21, MAPK13, SERPINE1, BTG2, CEMIP2,
ABCB6, FDXR, DUSP6, RRAGC, AEN, TERF2IP, FOSL1, EPHA2, UFM1, ZNF79, IER3, EGR1, XPC, SESN1, LOC122526780, RPS6KA1, FSTL3, CPSF4, ABHD6, GNAI1, TRIAP1, REXO2, FASN, CHIC2, IP6K2,
STOM, BAX, BDH1, SQOR, CCDC90B, RALB, LAMB3, ARPC1B, GPC1, H2AC6, THSD1, DRAP1, BBC3, ITPKC, SPSB1, DUSP14, CDIP1, SQSTM1, SLC35F2, TNFRSF10B, TRIB1, RHOF, ORMDL2, NSUN3, MDM2,
LRPAP1, GSDME, LIF, PLK3, TRAFD1, SYNRG, TFE3, TRIP12, MAP1LC3B, PRDM4, ITGAV, TOMM34, TUT7, SPG11, TP53I3, LOXL1, APOBEC3C, GALNS, ZNF562, HEBP1, TXLNA, CXCL13, UBAP1, EIF2B2, MAPKBP1,
RPS27L, SPATA20, CTSZ, BECN1, PRKCD, TWF2, CSRNP2, CCDC92, YBX3, CALCOCO1, MAP7D1, PSMB5, ANKRA2, GABARAPL1, STAT3, BCL10, TXNRD1, HOXA1, PPME1, DFFA, UBE2Q1, RNF103, HSPBAP1, CRISPLD2, S100A11,
SPRR1B, ABTB2, TRIM38, CCDC86, S100A2, COQ10B, ADGRG1, SMAD3, GLTP, KDM3A, FAM50A, ATP6V0E1, AIM2, NBR1, LOC124906748, GBP2, PHF21A, SYNGR3, NADSYN1, IL36G, CLCA2, DYRK3, HTATIP2, STAT6, BATF,
HHAT, JUN, COL17A1, EIF4G3, APPL2, CNPPD1, TOR1B, IL2RA, FOS, SKIC2, ZNF226, HSPB1, PPP1R13L, FHIP2B, PALLD, ACTA2, CAPRIN2, SAMD9, KDSR, PINK1, TMBIM1, ISCU, CLIP4, COL4A5, KDM2A,
KRT17, SPRR1A, UBE2H, BEST1, SLC67A1, PHF20L1, LGALSL, COQ8A, AHCYL1, ELL2, TNFRSF1A, SCPEP1, PTPRM, GALNT10, CLTB, PPP2R2A, DDX27, TNFRSF12A, RIOK3, ARAP1, GRN, SERPINB1, HLA-A, BBS1, PMP22,
APOL2, ARPC1A, RIC8A, HCFC2, KCTD9, YPEL5, JAK1, CAVIN1, FXR2, ADGRD2, SPRR2B, HSPA4L, RTF2, CD8A, HLA-C, DNASE1L1, FBXL12, SAA2, VAT1, LY6D, NLRX1, PORCN, RETREG2, IVL, KLHL21,
CLBA1, ZNF783, ARAP2, MBD1, MVP, TMEM59, AFTPH, WSB2, WDR26, ZNF197, COMMD3, AMPD2, NUP58, MKLN1, MYH9, ATG4A, SLC2A1, LOC127933115, MTHFD2, RHOC, CCDC51, HECTD3, CHPF2, MCL1, WBP1L,
PIAS3, INPP5E, ZNF211, THAP3, IGF2R, ANXA8L1, EMC7, AMZ2, MEAF6, IFNG, MIDEAS, MON1B, SH3BGRL3, ICAM1, MAFG, CEL, YAP1, IER2, KLC1, ADGRE5, ARHGEF5, KIZ, CHMP1B, GZMA, PARP12,
KRT14, LAMC2, CCNL1, SURF2, FURIN, RAB38, KRT6A, ALX1, ACBD3, GSAP, COL7A1, DAD1, RIN1, CTTN, ROM1, DUSP11, PHC2, LGALS7B, STAT1, SMARCAL1, EIF4EBP3, TRIM22, MTX2, TNIP2, ZDHHC24,
FRS2, ZBTB43, PPM1D, SNAPC1, RHCG, KHNYN, ELAVL3, RNF25, TSG101, CSNK1G3, TOR1A, RHBDF2, LTBP3, H2AC19, CIDEC, HABP4, INPPL1, KIFC3, SLC50A1, GPR87, ZNF274, OFD1, LOC128125814, ADAM17, ALDH7A1,
TBX19, CAMLG, MRPL49, CYP26B1, TMEM134, DYNC1I2, SLC39A6, MUL1, CD59, PIK3R3, IL18, MICAL1, ISG20, EIF2B4, GADD45A, RAB11FIP5, TMUB2, NUDT18, SIRT7, SRPX, KIF13B, CCSER2, DOK4, VPS4B, ATP6V1G1,
TRIM62, CIC, UBXN7

Decreased expression (716):
MCM3, S100P, APOA2, APOH, PROM1, IL17RB, PLIN2, KIF15, ARHGAP11A, AURKB, GINS1, CDC45, SPC25, CCNA2, CDT1, KIF4A, RFC4, MCM5, MCM6, CDC6, SKA1, STMN1, GINS2, FBXO5, BIRC5,
CDC20, CHAF1B, TK1, OIP5, MCM7, POLE, TF, NUP85, CENPQ, MCM10, KIF18B, SNRPA, RGS7, FBF1, MSH2, E2F1, PLK1, FIRRM, NCAPG2, CCNB1, RFC3, HMGCR, SLC2A2, MAD2L1, ERCC6L,
DHFR, MCM4, TEDC2, NCAPH, NEIL3, HADH, EHHADH, PLK4, EXO1, PECR, CCNB2, KIF22, FOXM1, LBR, NASP, TRIP13, LSM6, HAT1, MSRA, PARPBP, TTK, CENPU, MIS18A, TRMT5, MYBL2,
ITIH3, CHAF1A, NDC80, KIF11, DSCC1, EZH2, PPIH, POLK, AXIN1, RNF130, HMGCS1, HBG1, FEN1, ELOVL6, VRK1, BRCA1, HMGA2, WDHD1, NEK2, TMA16, RAD51AP1, PKLR, RFC2, DNAJC15, E2F8,
RBL1, WDR76, CDCA3, RIT2, STIL, DUT, MKI67, BHMT, RAD51, DHX35, PYCR1, POLA2, HMGN2, NFIL3, PAH, ASF1B, DLGAP5, ASGR1, AUNIP, RPS4Y1, HMMR, KIF18A, NSMCE4A, MSH6, FANCA,
SLC30A10, CEBPA, DPP6, SERPINA7, PRIM1, GABRA2, GDPD5, XRCC3, TOP2A, ADISSP, HNRNPA2B1, ZWINT, PCBD1, ECT2, SNTG1, A1CF, BUB1B, TMEM97, POLD1, SLC22A7, TOPBP1, VASH2, PCP4, ASPM, KAT8,
SMARCB1, S100G, F9, GPLD1, XYLT1, KNG1, MCMBP, CBFA2T3, CDC25C, UBE2C, LRRC31, MUC16, CPB2, ALDH8A1, TRAIP, SLC25A1, CENPE, GPHN, CENPA, GINS3, RANBP1, HMGB2, VAV3, DEPDC1, PIMREG,
CENPI, NUCB2, SHCBP1, KIF23, WDR62, ORM2, KPNA2, DCK, RMI1, SERPINA6, NUP43, ARHGEF10L, CBX3, MTHFD1, FDFT1, NUS1, TSPAN7, ST3GAL6, PRC1, NCAM2, SULT1E1, EBAG9, ASGR2, DTL, DONSON,
H2AZ2, SERPINA10, RNASE4, LSM3, USP1, SPAG5, CDK1, INPP5A, UXT, PAICS, FANCC, AP2S1, INHBE, SKI, LSM5, COX16, SRP9, UBE2V2, KCND2, RECQL4, CFHR5, RSU1, NUSAP1, SERPIND1, PCMT1,
VCAM1, CCNF, KLHDC3, SLCO4C1, FARP1, HS2ST1, DNMT3L, CASP8AP2, GATM, FXYD7, POLD2, TFRC, PHLPP1, MAGOHB, MFAP5, SLC25A13, EIF2B3, AGXT, IDH2, MBL2, PXMP2, ADH6, APOM, AURKA, CDKN3,
SAE1, ABCG5, C2CD5, CLN6, KCNF1, ADGRL3, G6PC1, GFOD1, RPA3, NCAPD2, NR1I3, UGP2, NUP155, DDX46, HSD3B1, OSGIN2, AKR1D1, TMOD2, PDE5A, PBK, POLE2, LIME1, WDR18, CASP3, RANBP17,
ART4, DSN1, GABRA1, DGCR6L, PRMT7, GCGR, B4GALT6, ISOC2, NUP93, MATCAP2, SERPINA4, AMBP, NUDT1, H1-10, AFAP1, CPNE2, RAD54L, PPT1, HNMT, CRIPTO3, HACL2, AHSG, PYCR3, FXYD6-FXYD2, NRTN,
EXOSC9, DEK, MRPL37, TMEM177, NLGN4Y, H2AX, HBD, RBMX, SLITRK2, SIVA1, TRIM24, HAMP, NANOG, SF3A3, LPAR4, ZNF587B, L1TD1, LMNB1, CHRM3, HBE1, ITIH2, MOCS2, CDC25A, ATG5, SOAT2,
ACSM2A, DPPA4, ANAPC15, MAGEB2, PAXIP1, KLHL26, SALL1, PDXDC1, ANKRD44, ALDH1A1, PCYT2, GCAT, PPP2R3B, PMM2, CDKN1B, PRODH2, CPED1, SNX5, SULT2A1, CHEK1, TAF5, FUT4, SLC44A1, CADPS2, PGM1,
IGFBP1, CDH11, TAF4B, TUBGCP3, ATAD5, GYS2, VSNL1, LOC124907012, CEP83, THEM6, AQP4, UBR7, APBB2, PDZRN4, DNMT1, GNA14, RIDA, USP39, C8A, RACGAP1, C8B, MAT1A, SGPP2, PRLR, KDELR2,
HNRNPDL, EPS8, PAPSS2, RPH3A, HPR, ZNF280B, KIFC1, CCDC177, MPC2, SELENBP1, CDC23, ORC3, ZNF287, LLGL2, KIF14, CNKSR2, AGGF1, CALB1, BUB1, ENOPH1, UPB1, CCNC, FTCD, CLDN14, RBM3,
CEP72, CD7, ATAD2, SPRY4, SLC27A5, GPC5, C8G, SQLE, TRAPPC9, SEPTIN7, RAD54B, MS4A3, ATP6V1G2, INCENP, ANKRD28, SEMA5A, SERPINC1, ZMYM1, ANO3, TIPIN, MTFR1, DTYMK, EFCAB11, KNTC1, SLC6A1,
CDCA8, SEPHS1, C4BPA, LRRTM2, COL1A2, NCKIPSD, PLEKHS1, SEC13, RRM2, SGF29, MRPS27, RPUSD2, GIPC2, RNF138, PCOLCE2, TROAP, GREM2, HNRNPCL1, SYNDIG1, HNRNPA3, GALP, MYLK3, NEUROD1, PLG, DERA,
LRRC17, HBZ, GAS2, RAMP3, TMEM267, PSME3IP1, MXD3, GTSE1, CER1, UBE2D4, TASP1, THAP7, RAB20, CZIB, HMGN1, NTSR1, UFD1, MPC1, PPP4C, PAFAH1B3, DEFA3, TRA2B, UBE2L3, PHACTR2, CYP4A11,
WBP11, MTERF3, KCTD11, PSMG1, MAP3K4, UNG, CTNND2, LRRTM4, TPX2, MTREX, CD5L, RAB26, GPR176, ZSCAN5A, WNT3, EXPH5, GPT, LSM2, CYP46A1, BICDL1, SLC2A4RG, ADH1A, PHOSPHO2-KLHL23, NCAPD3, NLRP4,
DOCK2, NHLRC2, NFE2, KHK, SF3A2, SMC3, PFKFB1, PON1, NUP54, ABCC6, ABCB11, OPCML, CD200, SRSF2, CENPN, GLRX5, H2AZ1, ORM1, PMP2, SLC10A1, MYO10, DBF4, SLC27A6, CETN3, APOC3,
CCHCR1, MMP15, SLC13A1, MUC5B, NDUFS6, ZP2, SCN1A, TJP3, CENPF, PDE6H, FGFR4, PCDHGA3, ADGRB2, DCAF15, TARBP1, THOP1, BTBD2, RABL3, SLC17A2, HELLS, NDP, MRPL16, HMGN3, RAD21, CFHR2,
RIBC2, FAIM, RMND1, TRIL, PEX11A, NR2F1, MPZL2, ENOX1, ARTN, STMN3, CCDC170, ZFP37, BFSP2, ERI2, ITGB3BP, LRRC19, TEX30, FABP7, SDF2L1, NDUFA6, SLC25A10, HIRIP3, LIN28A, ITGA8, PSPN,
PGCKA1, PLCXD1, PSRC1, REXO5, CHEK2, PLPPR1, ANO10, SSRP1, CDC7, ERI3, ADRA2C, XRCC4, NOX1, LATS1, CHAD, MANEA, ALAS2, TLR5, ANAPC10, DPYS, KLHDC2, KIF20A, TERT, SHC3, PI4KA,
POLA1, LECT2, ADH5, P2RX3, GNG13, AGAP1, ABI3BP, FABP1, E2F4, NCOA3, CAMK4, RPE65, RRP15, THAP9, NABP2, BORA, PRMT1, ANG, CDO1, PRIM2, EXOSC8, ACTL6A, TUBGCP4, FBL, PFAS,
LRRC40, CHRNA5, FPGT, NID2, GYPC, SLC5A12, FN3KRP, SNRPD2, TMEM39B, TMPO, TCP1, LOC102724652, HTR1E, ATP2B3, GDF7, HJURP, TBXAS1, BSN, SLC17A4, NUBPL, GABRA4, LPA, APOF, LSM4, ASB13,
CYP2J2, SLC30A3, PSMA2, PGP, SELE, WDR7, PSMA3, OR2B2, OBI1, HSP90AA1, GRHL2, GPR88, NCAPH2, HSPBP1, MMUT, NT5DC2, PNLIPRP2, ZDHHC6, UBE2S, TRPC4, HIRA, PPEF2, PPIAL4H, CENPM, CD320,
GPALPP1, RPIA, SELENOF, AANAT, TLL1, IREB2, COL5A3, ANGPTL8, AMT, CRYM, HNRNPD, MNS1, NDUFB6, SPTSSA, DAO, BCL7C, UGT2B10, ATG3, NR1H4, PGRMC2, GPS1, SRP72, TRHDE, PLEKHG5, IFT52,
CA10, COMT, DEFA4, TTI1, SLC12A1, NREP, NANS, TLX3, PDSS1, ADD3, MYOM1, DDX11, CACNG4, HRC, SPATA31C1, GGCT
